Organism: Homo sapiens
Source: Enrichr library LINCS L1000 Chem Pert
Set type: genes differentially expressed after treatment with a drug or compound
Resource: https://clue.io/

Up-regulated or higher (107):
ZSCAN16, ADH5, ZYX, CRHR1, ETS2, IFT81, CCR9, ZSCAN12, CEP76, GRID2, UTP14A, NRL, CA14, GRIK1, SLC27A3, IGFBP1, TBP, KIF22, DSG2, EIF2B3, CCL25, MNAT1, SYNRG, CRHR2, ZNRF4,
UFM1, LAP3, FAM53B, ZPBP, ABCC8, ANGPTL2, ZNF839, ASMTL, REX1BD, FBXL12, HEY1, COQ8A, ZNHIT1, POLR1HASP, NPAS2, ENSA, ARPC2, CPNE3, HNRNPM, CYP2W1, DPT, ITPK1, ZP2, ATP11A, LOXL3,
ZNHIT6, ABCF2, STX1A, CHRM5, BBS4, EIF4B, HLTF, BRCA2, MAIP1, RARB, FOXM1, BBLN, ABCC6, ASRGL1, ZNF783, CDH3, CASP1, CGA, CLU, CARMIL1, ANKRA2, ZNHIT2, IGFBP2, DLGAP4, GAR1,
HOMER2, CYLD, NPRL3, HLF, DNM1L, SOS2, APEH, BCLAF1, ZRSR2, MVB12B, ZNF93, ATP2B1, KXD1, AK2, MAP3K7, CACYBP, ACOT9, ZNF79, ARID4A, RFC2, SLC19A4P, DNTTIP2, UBQLN2, AAK1, CEACAM5,
ADGRL4, ZZEF1, CACNB1, HEBP1, ZNHIT3, CRCP, ENTREP3

Down-regulated or lower (39):
- FCMR (Fc mu receptor)
- CD207 (CD207 molecule)
- RREB1 (ras responsive element binding protein 1)
- RALGDS (ral guanine nucleotide dissociation stimulator)
- PLEKHH3 (pleckstrin homology, MyTH4 and FERM domain containing H3)
- REEP4 (receptor accessory protein 4)
- NCKAP1 (NCK associated protein 1)
- DNAH3 (dynein axonemal heavy chain 3)
- NXT1 (nuclear transport factor 2 like export factor 1)
- CALM1 (calmodulin 1)
- SPAG7 (sperm associated antigen 7)
- VCAN (versican)
- SPINK2 (serine peptidase inhibitor Kazal type 2)
- EPAS1 (endothelial PAS domain protein 1)
- TFG (trafficking from ER to golgi regulator)
- ACSF2 (acyl-CoA synthetase family member 2)
- SLC25A4 (solute carrier family 25 member 4)
- KIDINS220 (kinase D interacting substrate 220)
- KRT4 (keratin 4)
- FZD7 (frizzled class receptor 7)
- TSPAN4 (tetraspanin 4)
- BSPRY (B-box and SPRY domain containing)
- SRC (SRC proto-oncogene, non-receptor tyrosine kinase)
- SERPINB13 (serpin family B member 13)
- CDK10 (cyclin dependent kinase 10)
- CALY (calcyon neuron specific vesicular protein)
- TMA16 (translation machinery associated 16 homolog)
- RAB11FIP2 (RAB11 family interacting protein 2)
- NPEPL1 (aminopeptidase like 1)
- CDC16 (cell division cycle 16)
- FPGS (folylpolyglutamate synthase)
- DDX17 (DEAD-box helicase 17)
- RPA1 (replication protein A1)
- ASS1 (argininosuccinate synthase 1)
- IARS2 (isoleucyl-tRNA synthetase 2, mitochondrial)
- GNAT1 (G protein subunit alpha transducin 1)
- HOXD10 (homeobox D10)
- LDLR (low density lipoprotein receptor)
- BBIP1 (BBSome interacting protein 1)

Gene set: CPC006 SW480 6H-le 135-20.0
